MCF7 MEPREDNISONE 100NM 24H
Homo sapiens, Enrichr library Sciplex Drug Perturbation Signatures 2025

Set type: genes differentially expressed after treatment with a drug or compound
Resource: https://jaspar.elixir.no/

Up-regulated or higher (496):
ERRFI1, EIF4B, ALG3, MTDH, CPT1A, TBC1D5, YLPM1, SMARCC2, TRPM7, DIP2B, SLC38A1, POGZ, RB1, KPNB1, RAD23B, SPRED2, TUBB4B, MRPL13, METAP2, KDM3B, NQO1, UBB, TAF15, HNRNPR, ZNF791,
FGD4, ENO1, MPP2, THRAP3, NAP1L4, HUWE1, MGP, SLC7A5, TOR1B, PDXDC1, TANK, RBBP7, OSBPL2, COX7C, RPL12, OAZ1, RMP64, DCP1A, TMSB10, TANC2, ARPC5, SPRING1, PRKAR2A, HIPK2, SMC1A,
RALGAPA1, PIK3R1, INO80D, PAPOLA, SERINC5, GOLGB1, NT5C2, HDGF, DEK, PDE8A, SDK1, RAB31, QRSL1, COX8A, UBE2K, ADCY5, TUBB, FBP1, EPS15L1, DIDO1, HMGN1, PFKP, IRF2BP2, CHD8, NUDT3,
HOOK2, BICDL1, PFN1, CALM1, ATP5PB, RAB6A, PCM1, CALM2, RPL4, PSMC5, UBTF, PRPF8, HLCS, DDX56, RPL28, NHERF1, USP14, CAND1, COA1, P4HB, DAND5, JAK1, RC3H1, NEBL, CEP95,
CCNI, RPL13A, FOXA1, ANLN, PDE7A, RPS29, RSBN1L, NUFIP2, CTSD, PPP3CB, PACS1, GNA11, USP48, ZNF518A, EIF4E, COX5A, DCBLD2, SEC24D, MSL2, CENPB, NCOA3, HSP90AA1, UPF2, RPL18, RPL8,
DPM1, FAM217B, PTPRA, SNX29, ZFR, SHISA9, WNK1, CELF1, PDXK, GPCPD1, SKA2, VRK2, RPL35, PTBP1, NAP1L1, SLC7A2, EIF3B, AP1M2, TBC1D16, SFXN1, TUFM, PSMB5, THBS1, BRI3BP, DNPEP,
LARP1, LTAP1, ZFP36L2, PHTF2, PPP1R12A, SGCG, PKP4, SKIL, ACTR2, SUPT6H, LGALS3, UBR2, GNAI2, ATP5F1B, RBMX, PSMA7, DHX36, EEF2, LMNB1, CCNK, BCR, ANKRD50, DCXR, CLDN7, TRIP12,
IARS1, MYCBP2, PEBP1, MOB1A, ATAD2, DNA2, SURF4, TAX1BP1, GRB2, MAP2K5, UBL4A, CDK12, AP2M1, CDV3, LARP4B, CCT5, GUSB, HMGB1, HNRNPC, FUCA2, PCSK6, SEC16A, BMPR2, LGALS3BP, MSI2,
SMARCC1, ATP6V1E1, PDIA6, RHOD, DLG5, RPS3, SCMH1, MUSK, H1-10, RPS3A, LRIF1, QRICH1, RMND5B, TP53, YWHAQ, KRT18, EPHA4, PDS5A, HSP90B1, YWHAG, DDX6, BTN3A3, BLTP2, NONO, TUG1,
DYNC1LI2, PUF60, RPL30, SH3D19, TRIM33, EIF2AK1, SETD5, NR2F6, PPDPF, FLNA, STAU1, MTHFD1L, SLC71A2, SLC39A6, EIF4G2, PMS1, RPL19, BACE1, ADIPOR2, JMJD1C, TMPO, SMURF2, ESF1, TXNRD1, EDF1,
MXD4, ASAP1, BLM, RPL7A, PANK3, CTNNA3, DSPP, ZNF217, KMT2E, ABR, RACK1, SYNCRIP, SYNE2, GDI2, RAP1B, UBE2O, RPLP0, CAMK1D, SRRM1, TPT1, SLC25A5, FTH1, ZBTB43, PLEKHB2, UBC,
TAF1, RAD51C, COL4A5, ADSS2, KIF21A, PARN, LDAH, CALU, THOC7, CLTC, WASF2, ITGA2, MED13, PTTG1IP, SCAF11, XPO4, PIGU, TUBGCP5, CBX5, SYT1, AOPEP, ITGB4, RPS4X, SLC19A1, PRAG1,
RPLP1, RPL37A, SCAMP2, TPD52L1, MYO9A, CERS6, ABI2, SF3B2, CANX, KDM5B, BBX, ARTN, MTPN, NUP205, KPNA6, QKI, YME1L1, PABPC1, RPL15, RYBP, HNRNPA0, AKAP9, ATP6V1C1, BRD3, EFCAB14,
QSER1, MPRIP, SMG1, KRT8, SEC22A, SIVA1, TPI1, PPM1G, REPS1, TDG, MEPCE, POTEF, PPP1R14B, WWC1, HIP1, ATP5MC2, RPS16, RPL3, RSL1D1, RHBDD3, RPL11, ACSL3, RPL32, MRPS21, YARS1,
AHCYL1, MTBP, SAMD1, TRIM28, TM9SF3, RTF2, GAPDH, MYL12B, CSNK1A1, USP34, SERBP1, YY1, PXDN, HEATR6, NRP1, ARHGEF3, PA2G4, SSU72, CHML, LRSAM1, CCND1, AEBP2, COL18A1, SPTBN1, RDX,
CYRIB, FKBP4, RPS18, GNAS, SNX6, ANKFY1, DDX27, TUBA1B, PITPNA, OCIAD1, YEATS2, APRT, RPS8, ARL6IP1, HSP90AB1, PFKFB3, PPT1, COMMD1, KYNU, AVEN, FBXO31, CTCF, RPS6KB1, BRCC3, DCAF7,
YWHAB, SMIM44, KIF2A, NOL10, CSE1L, CCT7, PPP2R5E, LOC112694756, RPSA, PRKRIP1, ESRRA, SBNO1, PTBP3, VPS72, ADNP, CTNNB1, PHACTR4, TLE5, ACOT7, LY6E, PRDX1, ZMYM5, PKN2, APPBP2, S100A10,
LRRC58, IQGAP1, RPS24, SERPINA3, CKAP4, DCAF5, RPS7, XPO1, LRRFIP1, SET, CLDN3, SMAD2, FNDC10, PPP6C, MLEC, BTBD7, BCAP29, EEF1B2, EIF4EBP2, LUC7L, TRIM37, ANKRD28, MACROH2A1, HNRNPU, CLU,
RNF103-CHMP3, CCDC47, ARPC1B, RPS17, RPL7, ACTG1, IFI6, PRKDC, YES1, GEMIN5, RBM33, EEF1A1, H3-3B, EIF2AK2, RBL1, RPL23, S100A11, MACROD2, UBE2R2, KTN1, GSPT1, RPS27A, RAD21, SLC9A7, RBM3,
TASP1, METTL26, PKM, DICER1, NDUFS8, SRFBP1, PTMA, TMEM150C, CHCHD2, NDUFS1, PDIA4, HDLBP, NINJ1, NSD1, LNPEP, NUCKS1, KPNA4, NHP2, NFATC2IP, KPNA3, ECE1

Down-regulated or lower (498):
SLC35B4 ATP8B1 PER2 IPO9 RRP36 UVRAG NF1 STX17 CCT3 NCAM2 DSCAM SPPL3 GSTO2 HECTD4 NSMCE2 TAC4 EVL PLXDC2 NTN1 TRMT2B GON4L TRIO SIPA1L1 ARB2A DMXL2
PRIM2 CLASP1 MYO16 DPY19L1 RNASE12 STK39 FCHSD2 PPP3CA ZFHX3 SERF2 MYH9 NAALADL2 ATXN2 UBE2H RNF24 ESRP1 MBTPS1 HAUS1 TGOLN2 COBL RNASE3 ZNF652 TMEM50A MAP2K1 ESR1
CCN5 OGA ESD PITPNC1 ELF2 PIK3CB ABAT EHD4 SPOPL PDLIM1 NUP98 UGDH WDR7 AGR2 TPM4 RBL2 DCPH1 IDI1 ELAPOR1 PPM1H PRLR SVIL RABL6 SFXN2 LIMK2
AHNAK FRK RAI1 HECW2 DNAAF9 GIPC1 JARID2 AASDH SLC25A26 RPL35A LMNA GAN NCOR1 PLEKHA8 ABHD2 POLR2A MLPH UNK CD63 MECP2 ANK3 CST3 CTBP2 PHKB FOXK1
NINL MTA3 CKAP5 IRS2 GSK3B GOLGA1 PNKD ARFGEF1 RHOBTB3 ATP2B1 PIP5K1A DNAJC22 CELSR1 PTPN4 ZMYND8 CGGBP1 NOL11 RPL37 MAP3K2 TXNIP ZNRF3 TMEM64 ATXN1 CMIP PCDH7
TBC1D9 GFRA1 CCDC125 RGS6 PLD3 PUM2 WSB1 STIL SEMA3C TCF7L1 BRD4 GNGT1 PRKCE SYAP1 DNAJB6 ACTR3B PGR LRBA ATXN7L1 HDHD3 PATJ GPRC5A CA2 DHRS7B TRA2A
IGSF1 ZDHHC20 PLEKHF2 GATAD2B DCAF10 TMEM178B NCKAP5 XPR1 UBR3 FBXO34 DNM2 TRPS1 WDFY2 YTHDC1 RAB28 PNISR PLCB1 GULP1 TANC1 NRG3 LMBR1 OLA1 THSD4 BLTP1 PRKAG2
SQLE GPD2 ASPM PTK2 H2AC6 THEM6 TOM1L2 CELSR2 GART MPP7 CMC2 AGAP1 TBL1XR1 ACTR3 SPTSSB PDS5B NXNL2 SIL1 PLEC SMG6 HERC4 TPM3 TBX2 TM7SF2 TTC28
UBQLN1 STX8 NHS PEX13 KDM6A MAP4 RCOR1 RALGPS2 ARHGAP11B CHD7 FAF1 EIPR1 ARID2 ARFGEF2 TENM3 IGF1R HECTD1 STAT3 AMZ1 HAGH ATOSA RAB10 MRTFA ZNF804B MACF1
SULT2B1 CLIC4 RNF115 KSR2 TMEM164 REV3L TPBG FBXL17 RBM15 TMEM135 ALMS1 GSE1 SAP130 PPA2 LRMDA CEACAM5 APP KYAT3 ASCC3 FGF13 NRIP1 AFAP1 SLC24A3 MCM6 MAML3
TMTC2 AK1 MEIS2 NDUFAF2 GLCCI1 NFE2L1 LONRF2 SLC38A10 DNMBP ATP6AP2 HS6ST3 GNAQ CORO1B CALR PMEPA1 CDC42BPB DCAKD RERE IGFBP5 STARD13 SRSF4 SRPK2 KAT6B LDLR CHD6
CENPF VCL FUT8 TMEM9 KIAA0319L GTF2I NBPF12 PDCD10 RAB7A PRKCH FAM222B TLE1 IRS1 CCSER1 FRMD5 ITCH COX6C BCAS2 FZR1 TBC1D9B DST SH3BP5 KIAA1549 STC2 CD81
OCLN PTRH2 RAB11FIP1 TMC4 PARD6B ATP9A FKTN SPTAN1 ALCAM RALY ADAMTS19 NBAS MYO1D LNPK NMD3 H3C4 MICU2 MRTFB PTPRG COPB2 SPIDR TMEM131 SETDB1 THEM4 GREB1
GPHRA PAWR UBE3D TNRC6B RAB30 RBM4 AHCYL2 RBM39 SUCLG2 WWOX GFPT1 MCU ITGAV RABEP1 COG5 SNTB2 TET2 ZNF721 NRCAM RNF19A SLC6A4 ADCY1 SNRNP200 CAMKMT NEDD9
GPATCH8 BRCA1 GLRA3 DARS1 ZHX2 DLG1 CNKSR3 FKBP8 CLIC1 MAST4 MROH1 LPCAT1 SLC44A1 EEA1 GPC6 USP25 BAZ2A GPHN NUP54 FOXK2 EEIG2 NETO2 PTEN RAB3GAP1 LRP1B
RPRD2 PHF21A WWTR1 DEPTOR LCOR EIF4G3 AFF1 WEE1 CSTPP1 MAP4K3 ATRNL1 GALK2 VMP1 CDC42SE2 LAMTOR4 NUP160 ZFYVE9 DTNA PCBP3 MTCL2 SLC1A5 EXOC6B LSM14A SLF2 BRIP1
AREG SLMAP CA8 TFF1 ABCB9 CALCR EEF1D FXYD3 SGMS1 PRKCA SULF2 RAD51B DOCK6 DAAM1 MAP3K5 HID1 TMEM192 EPB41 USP9X SETX TMPRSS4 CD9 PEAK1 BIRC6 PARD3
PICALM LYPD6B DIP2C ERBB4 POLR3C MYOF UTRN ZNF431 GALNT10 AUTS2 TMCC1 RCAN2 ERBIN CACNG4 BCAS3 BAZ2B SIPA1L3 HIBCH USP32 XBP1 TBC1D2B MUC16 LARGE1 MGAT5 TIAL1
GRHL2 THADA CAPN8 KANSL1 CATSPER2 SYNGR2 ENSA GGA2 MTSS1 IQANK1 SETD3 RRBP1 DENND5A GATA3 VAPB UGGT2 GRN HSPB1 GTPBP4 PARD3B NBEA NFATC3 SRGAP1 BCAP31 MALRD1
NECTIN2 PGCKA1 NUDCD3 CCDC170 STK24 TIMP3 ARIH1 PBX1 CUX1 TOM1L1 ST6GALNAC2 COX15 TCF7L2 RFX7 CDH18 FERMT2 NOS1AP ZNF142 GTF3C1 PBX3 HIF1A BCAS4 TMED10
